Organism: Mus musculus
Source: Enrichr library Gene Perturbations from GEO
Set type: genes differentially expressed after knockdown, knockout, mutation or overexpression of the named gene
Resource: http://www.ncbi.nlm.nih.gov/geo/

Up-regulated or higher (390):
Abcb4, Acadvl, Actn4, Actr10, Acyp1, Agtr1a, Ahsa1, Amz2, Anapc16, ANKRD20A9P, Ankrd46, Anxa4, Anxa5, Aoc3, Ap2m1, Apcdd1, Apex1, Por, Arhgef3, Arpc2, Atf4, Atp10d, Atp5mk, Atp5pd, Atp6v0b,
Atp6v1d, Atp6v1e1, B4galt5, Bambi, Bbs2, Bcat1, Bex1, Bgn, Birc2, Bmi1, Btbd1, Btg1, Bub3, C10ORF82, C12ORF5, C14ORF166, C19ORF53, C20ORF24, C2cd2, C9ORF84, Ca2, Cpb1, Cbx3, Cct3, Cd46,
Cd63, Cd99, Cdc123, Cdh12, Cdipt, Cdk2ap1, Cetn2, Cgnl1, Chchd1, Chchd10, Chl1, Chn1, Chrna7, Chsy1, Churc1, Clic1, Cnih1, Col3a1, Col4a1, Col4a2, Cops5, Cox6c, Cox7a2, Csrp2, CST2,
Cst5, Cthrc1, Cuedc2, CYAT1, Cyc1, Cyfip2, Cyp11a1, CYP21A2, Cyp51, Dab2, Dad1, Dancr, Dctn6, Dcxr, Ddt, Ddx24, Decr1, Dhcr7, Dkk3, Dpysl2, Dsp, Ebp, Eci2, Ednra, Efr3a,
Eif2a, Eif2b2, Eif2s2, EIF3CL, Eif3h, Eif4a1, Emc4, Emc7, Enc1, Hlf, Epcam, Erh, Etfa, Etv5, F13a1, Fam107b, Fam114a1, Fam169a, Fam171a1, Fate1, Fdft1, Fdps, Fdxr, Fhl2, Fkbp1a,
Flrt2, Fn1, Frem2, Fscn1, Fzd6, Gabarap, Gadd45a, Gbe1, Gdf15, Gdi2, Glce, Glo1, Glrx5, Gns, Gpd1l, Gskip, Gstt2, H3F3AP4, Herpud1, Hmgcr, Hmgcs1, Hmgn1, Hoxb2, Hsbp1, Hsp90aa1,
Hsp90ab1, Hsp90b1, Hspa13, Hspa8, Hspb8, Hspe1, Iars1, Id2, Idi1, Ifi27, Igf2, Igf2r, Igfbp2, IGHG2, Il1r2, Impa1, Insig1, Ism1, Itga1, Kif5b, Klhdc2, Klhdc8a, Klhdc8b, Krt18, Ktn1,
Kyat3, Lamb1, Lamp5, Laptm4b, Lef1, Lgals3, LINC00493, LINC00657, LINC01116, Lmo2, LOC100129361, LOC100289026, LOC100505937, LOC100507039, Lrrc17, Lss, LUZP6, Ly6e, Ly96, Mafb, Mamdc2, Mdh1, Mettl23, Mif, Mob4,
MORF4, Morf4l1, Pfn2, Mrpl46, Mrps21, Mrps28, Msmo1, Msrb3, Mt3, Mucl1, MXRA5, Myl12a, Myl12b, Myl6, NACAP1, NBPF10, NBPF11, NBPF15, Ndel1, Ndn, Ndnf, Ndufa12, Ndufab1, Ndufb9, Ndufs5,
Nedd8, Nefl, Neto2, Ngrn, Nme1, Nop10, Nostrin, Nptn, Nptx1, Nptx2, Nr1d2, Nsg1, Oaz1, Odam, OIP5-AS1, Oxr1, P4hb, Pabpc1, Pabpc6, Pcolce, Pcp4, Pde2a, Pdia6, Pdk4, Pdzrn3,
Pigp, Pkm, Pld5, Pltp, Ccn3, Polr2k, Polr2l, Pon2, Ppa1, Ppia, Ppib, Ppp2r1a, Pramex1, Prdx1, Prkd3, Prok1, Prxl2a, Psma4, Psma6, Psmb5, Psmc1, Psmc6, Psme2, Ptma, Pts,
Pxylp1, Qpct, Qprt, Rab11a, Rab38, Rad21, Ralbp1, Ran, Rbmxl1, Rcn2, Rdh11, Reln, Rgl1, Rgs5, Rhbdd2, Rhcg, Rhou, Rida, Rnf7, Robo1, Romo1, Rpl30, Rpl36, Rpl36al, Rpl4,
Rpl8, Rpn2, Rps26, Rps27l, Rps29, RPS4Y1, Saraf, Sc5d, Scand1, Scarb1, Sdcbp, Sec11a, Sec23a, Sec61b, Selenos, Serinc5, Serpina5, Serpine2, Spp1, Slc25a26, Slc26a2, Slc47a1, Slc7a11, Slirp, Sms,
Smyd3, SNHG19, Snrpb, Snx10, Snx3, Acat2, Sparc, Sparcl1, Spcs1, Spink6, Spock1, Sppl2a, Sqle, Srp14, Stard4, Stard7, Sytl2, Tafa4, Tax1bp1, TDGF1P3, Tma7, Tmed10, Tmem100, Tmem97, Tmsb10,
Tmx2, Tnfaip8, Tomm34, Tph1, Tram1, Trmt112, Tspan13, Tspan7, Tspan8, Tuba1a, Tuba1b, Tuba1c, Tubb2a, Tubb3, Tubb4a, Tubb4b, Tvp23b, Twsg1, Txndc5, Ube2q2, Ufd1, Ugcg, Uqcr10, Uqcrq, Vat1l,
Vcam1, Vcan, Vim, Vpreb3, Vsnl1, Wbp1l, Wif1, Wnt5a, Ybx1, Yme1l1, Ywhaq, Ywhaz, Zfp711, Zmat3, Zng1

Down-regulated or lower (209):
Aadac, Abca1, Acat1, Adgrv1, ADH1B, Adipor2, Akr1b1, Alad, Alas1, Aldh1a1, Alox5ap, Aox1, Apoc1, Apod, Apoe, Arl6ip5, As3mt, Atp5f1a, Auh, B2m, Bex3, Bst2, C11ORF96, C1qa, C1s1,
C3, C7, Ccn1, Cd14, Cd163, Cd55, Cd74, Cebpb, Clu, Ctnnal1, Ctsa, Ctsh, Cyb561a3, Cybrd1, Cyp11b2, Cyp17a1, Cystm1, Dcaf6, Dcn, Ddit4, Ddr2, Deptor, Dhcr24, Dlk1, Dusp1,
Dynlt3, Ebpl, Edil3, Eef1a1, EEF1A1P9, Eef1g, Efemp1, Egr1, Epdr1, Ephx1, Fmo2, Fstl1, FTH1P5, FTL, G0s2, Gask1b, Gja1, Golm1, Gpam, Gpr34, Gpx3, Gsta1, Hadhb, Hba-a1, Hbb,
HLA-A, HLA-B, HLA-C, HLA-DMB, HLA-DPA1, HLA-DRA, HLA-DRB1, HLA-DRB3, HLA-DRB5, HNRNPA1P10, Hoxa5, Hsd3b2, Hspa1a, Hspb1, Htr2b, Huwe1, Ier2, Ifi30, Itm2b, Junb, Kctd12, Ldha, Ldhb, LOC100505584, LOC100506966,
Lrrn3, Lum, Map3k5, Mgarp, Mgp, Mgst1, Mrpl33, mt-Co1, mt-Co2, mt-Nd2, mt-Nd3, mt-Nd4, MT1E, MT1F, MT1H, MT1HL1, MT1X, MT2A, Psap, Naca, Ndrg2, Ndrg4, Ndufb4, Nek7, Nfil3,
Nfkbia, Nipsnap2, Nr4a2, Nts, Nxph1, Oat, Papss2, Pdgfd, Pebp1, Pgm1, Plp2, Pnrc1, Prdx3, Ptgds, Ptpro, Rarres2, Rbbp7, Rdx, Rgn, Rgs2, Rnd3, Rnf128, Zfp36, Rpl10a, Rpl11,
Rpl12, Rpl13a, RPL13AP6, Rpl21, Rpl23a, Rpl24, Rpl27, Rpl27a, Rpl3, Rpl32, Rpl34, Rpl35, Rpl36a, Rpl37a, Rpl39, Rpl41, Rpl5, Rpl7a, Rpl9, Rplp0, Rps13, RPS14P3, Rps18, Rps20, Rps21,
Rps24, Rps27, Rps3a1, Rps4x, Rps6, Rpsa, S100a10, S100a6, Sat1, SCD5, Sdha, Selenop, Sema6a, Serpinf1, Sgk1, Slc16a9, Slc38a2, Slc40a1, Smim14, Snhg8, Sod1, Srpx, Star, Sytl5, Tax1bp3,
Tceal9, Tm7sf2, Tmsb4x, Tmt1a, Tpt1, Txnip, Ubb, Vsig4, ZNF275

Gene list: CTNNB1 VR mouse GSE28476 sample 2186
Study: GSE28476
